Gene list: CPC010 MCF7 24H-6-azauridine-10.0
Species: Homo sapiens
Database: Enrichr library LINCS L1000 Chem Pert
Set type: genes differentially expressed after treatment with a drug or compound
Resource: https://clue.io/

Up-regulated or higher (99):
- DCAF6 (DDB1 and CUL4 associated factor 6)
- DDB2 (damage specific DNA binding protein 2)
- CASP10 (caspase 10)
- AGTR1 (angiotensin II receptor type 1)
- NOSIP (nitric oxide synthase interacting protein)
- AQP7 (aquaporin 7)
- COLGALT2 (collagen beta(1-O)galactosyltransferase 2)
- PLK1 (polo like kinase 1)
- NVL (nuclear VCP like)
- COL4A3 (collagen type IV alpha 3 chain)
- EIF4E2 (eukaryotic translation initiation factor 4E family member 2)
- ACTG1 (actin gamma 1)
- CEP85 (centrosomal protein 85)
- TIPARP (TCDD inducible poly(ADP-ribose) polymerase)
- POP4 (POP4 ribonuclease P/MRP subunit)
- LONP2 (lon peptidase 2, peroxisomal)
- CCDC177 (coiled-coil domain containing 177)
- NUP133 (nucleoporin 133)
- ADH5 (alcohol dehydrogenase 5 (class III), chi polypeptide)
- CCL17 (C-C motif chemokine ligand 17)
- ACSBG1 (acyl-CoA synthetase bubblegum family member 1)
- JMJD7 (jumonji domain containing 7)
- CLASP2 (cytoplasmic linker associated protein 2)
- ERBB2 (erb-b2 receptor tyrosine kinase 2)
- IVD (isovaleryl-CoA dehydrogenase)
- CEP43 (centrosomal protein 43)
- CDC42EP4 (CDC42 effector protein 4)
- FOXL1 (forkhead box L1)
- DPP3 (dipeptidyl peptidase 3)
- PPFIBP2 (PPFIB scaffold protein 2)
- AGTR2 (angiotensin II receptor type 2)
- APEH (acylaminoacyl-peptide hydrolase)
- CRH (corticotropin releasing hormone)
- KCNH4 (potassium voltage-gated channel subfamily H member 4)
- HEBP1 (heme binding protein 1)
- KCNK5 (potassium two pore domain channel subfamily K member 5)
- AHR (aryl hydrocarbon receptor)
- KAZN (kazrin, periplakin interacting protein)
- LDB1 (LIM domain binding 1)
- TCERG1 (transcription elongation regulator 1)
- ETV2 (ETS variant transcription factor 2)
- CDC40 (cell division cycle 40)
- FAM163A (family with sequence similarity 163 member A)
- AP1M2 (adaptor related protein complex 1 subunit mu 2)
- CREB1 (cAMP responsive element binding protein 1)
- GNL3L (G protein nucleolar 3 like)
- NR1H2 (nuclear receptor subfamily 1 group H member 2)
- CDC25B (cell division cycle 25B)
- ATP2B1 (ATPase plasma membrane Ca2+ transporting 1)
- NFKB2 (nuclear factor kappa B subunit 2)
- PRPF18 (pre-mRNA processing factor 18)
- ABCA6 (ATP binding cassette subfamily A member 6)
- HLF (HLF transcription factor, PAR bZIP family member)
- FERMT2 (FERM domain containing kindlin 2)
- CYP4B1 (cytochrome P450 family 4 subfamily B member 1)
- HLTF (helicase like transcription factor)
- CTSZ (cathepsin Z)
- F11R (F11 receptor)
- DGCR6L (DiGeorge syndrome critical region gene 6 like)
- CFLAR (CASP8 and FADD like apoptosis regulator)
- ELOVL6 (ELOVL fatty acid elongase 6)
- CEP57 (centrosomal protein 57)
- ABCA5 (ATP binding cassette subfamily A member 5)
- CARTPT (CART prepropeptide)
- CTSS (cathepsin S)
- FOXC2 (forkhead box C2)
- EIF4G1 (eukaryotic translation initiation factor 4 gamma 1)
- ABCF2 (ATP binding cassette subfamily F member 2)
- GZMK (granzyme K)
- EGR1 (early growth response 1)
- ESR1 (estrogen receptor 1)
- COX5A (cytochrome c oxidase subunit 5A)
- ANK1 (ankyrin 1)
- HIC2 (HIC ZBTB transcriptional repressor 2)
- SH3BP5 (SH3 domain binding protein 5)
- ARHGAP25 (Rho GTPase activating protein 25)
- CNOT4 (CCR4-NOT transcription complex subunit 4)
- PGAP3 (post-GPI attachment to proteins phospholipase 3)
- OAS1 (2'-5'-oligoadenylate synthetase 1)
- FAS (Fas cell surface death receptor)
- DUSP22 (dual specificity phosphatase 22)
- APOE (apolipoprotein E)
- CHST3 (carbohydrate sulfotransferase 3)
- GATA3 (GATA binding protein 3)
- DLGAP2 (DLG associated protein 2)
- CALY (calcyon neuron specific vesicular protein)
- CEP83 (centrosomal protein 83)
- COIL (coilin)
- CEBPD (CCAAT enhancer binding protein delta)
- ABCC5 (ATP binding cassette subfamily C member 5)
- AMOT (angiomotin)
- FBXO11 (F-box protein 11)
- CDH8 (cadherin 8)
- UBQLN2 (ubiquilin 2)
- COMMD8 (COMM domain containing 8)
- APBB2 (amyloid beta precursor protein binding family B member 2)
- EMC8 (ER membrane protein complex subunit 8)
- CLDN18 (claudin 18)
- C6orf62 (chromosome 6 open reading frame 62)

Down-regulated or lower (84):
- ADAM22 (ADAM metallopeptidase domain 22)
- ADAM5 (ADAM metallopeptidase domain 5 (pseudogene))
- ADCY1 (adenylate cyclase 1)
- ADGRE3 (adhesion G protein-coupled receptor E3)
- ALOX12 (arachidonate 12-lipoxygenase, 12S type)
- ANKHD1 (ankyrin repeat and KH domain containing 1)
- ANKLE2 (ankyrin repeat and LEM domain containing 2)
- ARL1 (ARF like GTPase 1)
- ARSB (arylsulfatase B)
- ASGR1 (asialoglycoprotein receptor 1)
- ATP2B3 (ATPase plasma membrane Ca2+ transporting 3)
- ATP6V1D (ATPase H+ transporting V1 subunit D)
- AXIN1 (axin 1)
- CARMIL1 (capping protein regulator and myosin 1 linker 1)
- CCNC (cyclin C)
- CDC123 (cell division cycle 123)
- CDC14A (cell division cycle 14A)
- CDC16 (cell division cycle 16)
- CDH18 (cadherin 18)
- CENPA (centromere protein A)
- CETP (cholesteryl ester transfer protein)
- CHML (CHM like Rab escort protein)
- CLDN11 (claudin 11)
- CNOT4 (CCR4-NOT transcription complex subunit 4)
- COL4A6 (collagen type IV alpha 6 chain)
- COL5A1 (collagen type V alpha 1 chain)
- CRK (CRK proto-oncogene, adaptor protein)
- CUL9 (cullin 9)
- CYP51A1 (cytochrome P450 family 51 subfamily A member 1)
- DAXX (death domain associated protein)
- DCAKD (dephospho-CoA kinase domain containing)
- DEGS1 (delta 4-desaturase, sphingolipid 1)
- DLX4 (distal-less homeobox 4)
- DNAI2 (dynein axonemal intermediate chain 2)
- DNAJB2 (DnaJ heat shock protein family (Hsp40) member B2)
- DOCK6 (dedicator of cytokinesis 6)
- EED (embryonic ectoderm development)
- EIF4G1 (eukaryotic translation initiation factor 4 gamma 1)
- ELMO1 (engulfment and cell motility 1)
- FECH (ferrochelatase)
- FGF18 (fibroblast growth factor 18)
- FGFR2 (fibroblast growth factor receptor 2)
- FKBP14 (FKBP prolyl isomerase 14)
- FUT2 (fucosyltransferase 2 (H blood group))
- FXYD3 (FXYD domain containing ion transport regulator 3)
- GABRA5 (gamma-aminobutyric acid type A receptor subunit alpha5)
- GABRG2 (gamma-aminobutyric acid type A receptor subunit gamma2)
- GAS7 (growth arrest specific 7)
- GFI1B (growth factor independent 1B transcriptional repressor)
- GGTLC2 (gamma-glutamyltransferase light chain 2)
- GNB3 (G protein subunit beta 3)
- GNG11 (G protein subunit gamma 11)
- GPAA1 (glycosylphosphatidylinositol anchor attachment 1)
- GPLD1 (glycosylphosphatidylinositol specific phospholipase D1)
- GPX7 (glutathione peroxidase 7)
- GUCA2B (guanylate cyclase activator 2B)
- GUCY1A2 (guanylate cyclase 1 soluble subunit alpha 2)
- IL13RA1 (interleukin 13 receptor subunit alpha 1)
- IL1R1 (interleukin 1 receptor type 1)
- KHDC4 (KH domain containing 4, pre-mRNA splicing factor)
- KXD1 (KxDL motif containing 1)
- L1CAM (L1 cell adhesion molecule)
- LAGE3 (L antigen family member 3)
- P4HA2 (prolyl 4-hydroxylase subunit alpha 2)
- PDE4DIP (phosphodiesterase 4D interacting protein)
- PPP1R14B (protein phosphatase 1 regulatory inhibitor subunit 14B)
- PSMC6 (proteasome 26S subunit, ATPase 6)
- PTPN21 (protein tyrosine phosphatase non-receptor type 21)
- RFX5 (regulatory factor X5)
- RPL39L (ribosomal protein L39 like)
- SGF29 (SAGA complex associated factor 29)
- SLC19A4P (solute carrier family 19 member 4, pseudogene)
- SLC3A2 (solute carrier family 3 member 2)
- STAT5B (signal transducer and activator of transcription 5B)
- TFDP1 (transcription factor Dp-1)
- TIMM17B (translocase of inner mitochondrial membrane 17B)
- TOR1A (torsin family 1 member A)
- TRAM2 (translocation associated membrane protein 2)
- ZNF783 (zinc finger protein 783)
- ZNF787 (zinc finger protein 787)
- ZNF79 (zinc finger protein 79)
- ZNHIT2 (zinc finger HIT-type containing 2)
- ZNHIT3 (zinc finger HIT-type containing 3)
- ZNHIT6 (zinc finger HIT-type containing 6)
